Organism: Homo sapiens
Source: BioGRID ORCS
Library: Avana (CRISPRn, knockout, Cas9)
Format: Pool, negative selection
Genes scored: 17670
Analysis: CERES
Hit criterion: Score.2 (FDR) < 0.05
Study: Meyers RM (2017), PMID 29083409

Hits (2194):
EEF2, SNRPD1, DBR1, TBC1D3C, RUVBL1, RPL23, CCT3, PSMB3, PPWD1, CHAF1B, POLR2L, POLR2I, KPNB1, CDC45, SMU1, FARSB, ATP6V1B2, ANKLE2, RPL12, PSMA6, CDC123, RPS16, POLR3A, EIF2S1, GINS2,
VCP, SNRNP200, RPS20, RACK1, RPS11, TUBB, PSMD14, WDR18, TRMT112, SRSF7, UTP4, ARL2, WDR43, WEE1, GINS1, MRPL33, PSMA3, TXNL4A, INTS9, DYNLRB1, RPL18, SARS1, PSMA1, LUC7L3, COPA,
UTP15, SS18L2, RAN, RNGTT, ESPL1, DPAGT1, RPL9, RPS6, CDK1, LRR1, YARS2, POLR2B, SRSF2, LONP1, YRDC, RPL24, NEDD8, TOP2A, CPSF4, PWP2, ETF1, RPL4, RCC1, DDX56, LYRM4,
SNRPA1, NEDD1, CDC16, PSMB5, INTS11, RPS29, DONSON, WDR82, PUF60, SF3A1, SOD1, INTS3, PDRG1, DTL, GUK1, TRNT1, DDX41, SNRPF, RPL37, SRBD1, PSMD7, SNAPC5, PAFAH1B1, NUP93, TGS1,
DDX55, POLE2, CCT4, CLNS1A, DNAJC17, POLR1C, TTC27, TSR1, SNRPD2, KIF11, SNRPE, BIRC5, NCBP2, BUB3, UBL5, DDX49, SNRPB, POLR2J, RPP21, LSM2, MTREX, RPS9, PCNA, TAMM41, FAU,
GTF2B, MASTL, RUVBL2, BUD31, XAB2, NARS1, CHMP6, KARS1, YARS1, AIRIM, CENPN, DDB1, PCBP2, GEMIN5, RRM1, POLR2E, NELFB, POLD3, SRP14, PFDN2, DNM2, PRPF19, CFAP298, ALDOA, WDR77,
EXOSC8, AARS1, SF1, RPA3, PSMA4, NUDT21, ALG11, CRNKL1, RRM2, WDR74, NIP7, NCAPG, ATP6V0C, DHX37, POLR2A, PSMD6, EIF2B3, ACTL6A, VPS25, TARS1, ALG2, DDX10, SDE2, RPAIN, RAD21,
NUP43, CTCF, PHF5A, POP5, PRMT1, MIS18A, MAK16, ZMAT2, CDK7, RSL24D1, RACGAP1, HEATR1, YJU2, EARS2, PRPF8, RPA1, SAE1, CENPK, HNRNPH1, RPS15A, NOL9, NIFK, ATP6V1F, ISCU, WDR12,
GRB2, SNRNP25, CKAP5, RMP64, POLR3K, SF3B4, MAD2L2, HAUS1, RFC3, PSMA2, CDC23, TRRAP, POLR3H, MARS2, GPN1, PCBP1, COPS5, POLE, MED11, CRCP, TUBGCP2, RNPC3, TONSL, GTF2A2, PRELID1,
COPB1, CDC73, NOC4L, COPB2, RFC2, RABGGTA, NAA50, POLR2C, RPS18, FBL, XRN2, SBNO1, TXN, SEC13, TBCB, HSPA9, COPG1, PDCD2, RPL27, MMS22L, CPSF1, RPP40, ZPR1, TAF1C, DNAJC11,
SLC39A7, BUD23, CLP1, FNTB, PSMB6, BRF2, COPS4, SF3A2, SRSF3, GPN2, DHX8, ANAPC11, MRPL21, URB1, DYNC1I2, LSM7, DTYMK, MCM7, DDX54, CENPW, NOP2, SNAPC1, RPL10A, POLR2G, PSMB4,
MED8, RBM22, RPS25, SNAPC3, DUT, XPO1, PLK1, ATP6V1A, OSGEP, HAUS5, TRAPPC3, RPS13, EIF5, EIF3G, WDR75, EIF4A1, RRP12, RPS24, CIAO1, CDC20, UBTF, GGPS1, GTPBP4, MTBP, POLR2D,
ZNHIT2, CARS1, EIF3CL, ECD, BOP1, CWC22, RPLP2, CDC5L, EIF3B, LTO1, SNW1, MRPS6, AURKB, RPL14, PDCD11, RPS19, PELP1, TIMM10, MRPL57, RPS27A, ERH, RBM8A, BUB1B, IMP4, SUPV3L1,
RPL7, SPC24, SBDS, SPOUT1, TOMM22, RPL32, ATP6V1G1, UFM1, HMGCS1, PSMD3, HNRNPK, TRIAP1, ATP6V0B, PRC1, MTOR, NOP10, PPP1R12A, SRP54, U2AF1, RPL26, IARS2, PAK1IP1, THAP1, THOC7, ELOB,
ANAPC2, RPL37A, WDR55, VARS2, CACTIN, RSL1D1, UBE2N, ISCA2, RPL11, QARS1, RPL5, PGS1, PRPF6, CIAO3, DHX15, RPL36, GSPT1, DHX33, GAPDH, WDR5, EIF3A, USP36, POLR1A, MCM2, POLR1B,
FOXD4, EIF3E, NOP58, CDIPT, NUP205, CDC7, ARCN1, COPS6, DHDDS, NACA, U2AF2, PRPF38B, TRAPPC1, HARS1, NVL, CCND1, PMPCB, KIF23, MYC, PSMA5, RPS17, SF3B3, INCENP, TINF2, PES1,
RPL3, CDAN1, ATP2A2, RPS3, KIN, SAP18, NUF2, PPP1R10, TUBG1, FCF1, RPS14, CCT2, PSMG4, SLC7A6OS, PSMC5, RPLP0, ATP1A1, YKT6, PFDN1, PMPCA, PFDN6, TMED7, NUP133, SAP30BP, RPS8,
CCT8, HYOU1, CDCA8, INTS6, MRPL38, ACTR1A, MRPL39, EXOSC6, MED30, CENATAC, PABPN1, PSMC3, RTCB, SYS1, MIS18BP1, WDR3, ELP6, SNAPC2, MTPAP, RPAP1, NOC3L, NDC80, CLTC, NOL10, VIRMA,
NOL6, CDK9, GMPS, DDX24, PPP4C, SLU7, NOP16, DAD1, SNRNP35, TANGO6, NMD3, ECT2, KIF18A, SUPT5H, NDUFB3, RPP14, ACTR10, DDX47, SEC61A1, EIF2B2, RABGGTB, SFPQ, RBBP5, CDC27, NDUFB6,
SEH1L, RPL8, MNAT1, WARS1, CAPZB, SNRNP70, PMF1, XRCC6, EBNA1BP2, H3C15, AARS2, METTL16, NUS1, RBM17, NSA2, BCS1L, SGO1, PDAP1, PSMD4, ATP5F1E, SMC2, RTRAF, HAUS4, GEMIN6, NFS1,
TBC1D3H, SSRP1, RPF2, EIF3I, SNAP23, DYNC1H1, KANSL3, SUPT6H, NDOR1, SYMPK, GINS4, CYC1, CSNK2B, RCL1, RPL19, SRP9, IMP3, TCP1, RPN1, CSE1L, INTS4, NCBP1, SNRPC, NDUFS5, RTTN,
POLR1E, UTP3, ATP5ME, PRPF38A, SSU72, TAF6, FARS2, PCID2, MRPS11, BYSL, POLR2K, LSM8, TBL3, PELO, POLR3B, THG1L, BMS1, VMA22, ZNF830, IARS1, CHMP2A, UBR4, NOB1, PPA1, ELP5,
PFN1, MVK, TRAPPC8, RPL35, CHD4, SENP6, RPL17, HNRNPC, COA7, ARIH1, DDX21, RPL18A, CHMP5, ZBTB11, IPO11, RNMT, TAF7, EIF1AD, SF3B5, TIMELESS, HSPE1, COPS3, CDT1, SRSF11, CSTF1,
ACTR2, RAD51, KAT8, ELP3, VPS41, TARDBP, GTF2A1, IPO7, PSMB2, LETM1, FIP1L1, PPP2CA, MCM6, TRAPPC4, RPL27A, DCTN6, TARS2, GARS1, HSPD1, RPS15, SHQ1, NRDE2, ARMC7, FDXR, NOP14,
UBA2, UBA3, RBM25, BCL2L1, MAD2L1, PPAN, MRPS23, SRP72, MRPL10, EFTUD2, CHEK1, PAM16, CCNK, PSMD13, TFB2M, EXOSC2, PABPC1, CNOT3, KRI1, NDUFA8, NMT1, RPS12, SF3B1, CNIH4, POLR2H,
RRS1, MMS19, NAPA, TIMM44, SRRM1, CPSF2, UBE2M, EXOSC4, RPL23A, HDAC3, PRPF4, NUTF2, INTS7, RAE1, SNRNP27, PKM, CHERP, EXOSC10, NAT10, METTL14, EFL1, OSTC, RBBP4, ADSL, HARS2,
HINFP, CCT6A, ESF1, AQR, TTK, NDUFA11, DCTN5, NXF1, POLA2, URI1, RAD9A, POLD2, MRPS34, SF3A3, PRMT5, RPL31, POLD1, COX7C, MRPL32, GTF2E1, CDC37, PAXBP1, TELO2, CIAO2B, ILF3,
ORC6, PSMC6, ALG14, POLR3F, CYCS, EXOSC5, NSF, UFL1, TFAM, PLK4, RPL38, AFG2B, RFT1, GMPPB, TAF8, ISY1, EPRS1, DHPS, MCM5, NAE1, VPS13D, NOP9, FARSA, RPL13, HNRNPM,
CUL1, EIF4A3, BRD4, SMG1, MRPL43, RPTOR, CPSF3, PSMD2, ATP5F1B, PPA2, PIK3C3, SYF2, WBP11, GBF1, RPS28, GPN3, PSMA7, INTS1, MARS1, SNU13, MRPL15, GNL2, GTF3C6, POLR3C, SKIC8,
RBM14, EEF1G, ILF2, MED6, PSMD11, ACTR6, ANAPC4, PTPN23, RPLP1, MRPS21, POLR2F, UQCRC2, LSG1, UTP20, ENO1, CHAF1A, NOP56, MRPS24, EIF4G1, CHORDC1, MIS12, SPC25, WDR7, MRPS14, AHCTF1,
TPX2, PPP6C, PPP1R2, SRD5A3, DCTN3, TTF2, SNRPG, MRPL16, SRFBP1, LRPPRC, ACTR8, UQCRFS1, MRPL49, MRPS27, TOMM20, VARS1, MRPL34, HAUS6, MCM4, LARS1, PRIM1, PKMYT1, TMA16, AFG2A, SARS2,
SASS6, SART3, ELP1, TOP3A, PTCD3, KAT5, INTS5, DMAP1, CUL2, MED4, MRPL53, DPH3, ROMO1, GINS3, CINP, THAP11, MDN1, USP5, MRPS25, PCF11, PHAX, TBCC, POLR1H, ACTB, TTI1,
MRPL23, GFM1, SMN2, DDX42, EIF3M, SNF8, RARS2, UPF2, DNAAF10, MAGOH, RIOK1, COPS8, WNK1, WDHD1, RBM48, ARF4, ZNHIT3, NPLOC4, COPZ1, TOMM40, MED17, SMC4, THOC1, ATL2, SMG6,
POP1, PRPF31, FNTA, UBE2I, NLE1, PRELID3B, GRPEL1, ALG1, RRN3, ATR, SKA3, DIS3, WDR24, NRF1, ZNF492, TNPO3, GPS1, TIMM13, EXOSC3, CDC6, ELL, RPAP2, UPF1, GNL3, EIF3F,
UBAP1, SEC61G, MRPL14, RNF4, PGD, MRPL41, NELFA, SRSF1, NAA15, DNAJA3, VMP1, IFITM3, MRPL12, KRR1, SUPT16H, AFG3L2, MRTO4, EP400, RPL7A, PHB1, EIF5A, EIF3D, SMC3, NDUFS8, GTF2H4,
RBBP6, NCAPH, NSMCE3, NRBP1, PSMG2, TSG101, TRAPPC5, BRIX1, UTP18, IPO13, PHB2, KTI12, SEM1, ATP6V1E1, IK, RPN2, RPL6, TUT1, MPHOSPH10, DPH6, NUP88, RPL28, MRPS12, CCNA2, NUP155,
MAU2, EIF4E, PRKRIP1, GEMIN4, TTI2, VPS28, TPR, EWSR1, SETD1A, PYROXD1, CTDP1, ZC3H18, ORC1, GTF2F2, TSEN54, AQP7, BRF1, LAMTOR4, DDX11, DHX36, DDX23, POP7, DARS1, ANAPC1, PSMG3,
ERCC2, PNPT1, XRCC3, ZNF236, TUBGCP3, WARS2, UQCRB, SACM1L, POLRMT, NHP2, SF3B2, MRPS16, GTF3C5, GTF2E2, NDUFB8, SRCAP, SNUPN, PAF1, EXOSC7, TWNK, NDUFAF7, TBCD, USP8, HNRNPU, TAF2,
MAT2A, ABCF1, METAP2, GLRX5, PSMD12, RPS2, RRP15, PSMG1, CCDC174, TTC4, MRPS7, THOC5, CHCHD4, HNRNPL, NUP98, RPA2, UQCRC1, FIS1, DDOST, CIAPIN1, MYBBP1A, NHLRC2, PI4KA, PLA2G10, POLG2,
CDCA5, COX5B, SLC25A26, ABCE1, AHCYL1, FTSJ3, PTPN11, TAF5, PPP2R1A, CEBPZ, COPE, RRP1, MRPL20, DDX18, RPL15, UTP23, GRWD1, CMTR1, PET117, NDUFB10, MRPS5, MLST8, NPAT, LSM3, TUBE1,
EIF2B1, REV3L, EIF3H, VHL, PWP1, RBMXL1, STIL, PMVK, RAD51D, ZBTB35, TRMT5, COX17, OPA1, SNRPD3, COX4I1, TICRR, CRLS1, ZMAT5, SSBP1, PREB, TPT1, PRPF3, PRORP, PTPA, POP4,
PSMC4, ORC4, STAMBP, SRP68, NDUFS1, OTOP1, ST20-MTHFS, RAD17, PPIL2, BANP, SMC5, CENPT, NUP85, DDX59, OIP5, MRPS35, BANF1, MFAP1, DDX19A, ATP5F1D, VPS18, OR4F4, ARFRP1, AHCY, TAF10,
CCT5, ATP6V1C1, RARS1, LSM12, SON, PSMC2, VPS33A, DHFR, UBA5, KMT2D, RPE, INTS8, CDC40, ZNG1B, ANAPC5, THOC3, MED22, SCFD1, CHCHD1, NUBP1, COPS2, TPI1, MCMBP, SUMO2, NCAPD3,
ZCRB1, ATP6V1D, SRRT, FAM86B1, PSMD1, EIF6, NUDCD3, NDUFB7, RPP30, CCDC86, PSMC1, AK6, TXNL4B, NOC2L, ANKRD20A2P, TUBGCP4, ATP5MF, EEF1A1, NOL12, NUP62, MRPL4, SNIP1, NBAS, RBM39, TOPBP1,
LARS2, CFAP20, AAMP, HSPA14, MYBL2, ZNF217, RBM28, LSM6, CCNB1, C9orf78, TIMM9, INTS10, TRAPPC11, NSMCE1, FAF2, CFL1, RFC5, TFRC, ACIN1, ATP6V1H, BORA, CARS2, RPL34, CHMP3, AURKA,
POLR3E, POLG, GET1, RPF1, RPSA, RPUSD4, HYPK, METAP1, UROD, WDR1, NOM1, GAR1, MOCS3, MRPS22, RGPD6, HJURP, MRPL47, FMC1-LUC7L2, RPAP3, ATP5PB, DIMT1, PRDM10, CTR9, TTC1, MRPS9,
CENPH, VPS45, NOL8, NSUN4, RNPS1, NDUFS2, GTF3A, NPM1, TRAIP, RBBP8, HSPA5, XRCC5, TUBGCP5, TSEN34, RPS5, COA5, STX5, ATP5F1C, KRABD5, PPP1R8, MCM3AP, RPS3A, UFD1, DNAAF5, GPI,
NFYC, DDX27, IPO9, RAD51C, TEX10, MEPCE, MTG2, URB2, RPS23, DNLZ, DARS2, ESS2, DCTN2, METTL3, EEF1B2, FAM32A, NDUFB9, HMGCR, HECTD1, LSM11, RIOK2, MED26, DHX9, NDUFA6, MVD,
GTF2H1, LCE1C, TOP1, BRCA1, HEMK2, ATP5PF, PSMB1, TRIT1, POLR1F, DAP3, TRPM7, SLC2A1, NUDT4, MRPL27, PSMB7, MAX, ATRIP, TEDC1, SEC61B, HK2, NDUFA2, DPY19L2, KDM8, EIF2B4, SDHD,
CENPA, MRPS2, HSP90B1, SPCS2, GTF2H2C, ZC3H8, EXOC5, BNIP1, POLR3D, HSF1, WDR46, DOLK, MED28, EIF2B5, GTF3C1, NUCLEOLIN, TMED2, PPIL4, SRSF10, DR1, BRCA2, RICTOR, NAA20, SUGT1, PLRG1,
COASY, STX18, PGAM1, SKP1, ELP2, UQCRH, VMA12, TBCE, THAP12, MRPS10, COX18, PPIL1, SUGP1, SNRPB2, RTF2, LSM5, MRPL2, TMEM258, HAUS3, KLB, SFSWAP, SEC63, SART1, UBIAD1, VEZT,
MRPS31, ANKRD49, MED18, RBAK-RBAKDN, MRPL18, CEP131, RPL7L1, ATP5F1A, C1D, SLC25A3, MAPRE1, AASDHPPT, DSN1, CCNH, H2AX, WDR70, CMPK1, FEN1, MRPS28, PPRC1, NELFCD, KIF14, RANBP2, GTF3C4, U2SURP,
PMM2, GLE1, MICOS10, CSTF3, RPL30, MFN2, NUP35, NDUFB4, MZT1, MIPEP, MRPS18B, PTPMT1, MRPL3, FOXRED1, RNF8, TP53RK, EIF4B, LSM10, ARPC4, NCAPD2, SRPRB, NUDC, TRA2B, GABPA, NOL11,
KNL1, KATNB1, INO80B, INS, PYM1, PDCD5, ZMYND8, RPP38, SPCS3, IMPDH2, ZNF574, COQ2, PYURF, VPS37A, CENPC, NDUFS7, IFITM2, IGF1R, SPRTN, PNKP, SF3B6, POU5F1B, CTNNBL1, ATP6V0E1, MRPL35,
IFT70A, QRSL1, ANKRD52, YBX1, NDUFAF8, CTU2, YEATS4, PPARGC1B, TBCA, RCC1L, NUCB1, VPS72, PPP2R3C, SPDL1, CCDC59, ATP5PO, PPIE, GTF2H3, COX6C, WDR25, NCAPH2, CENPP, ADAT3, ARF1, NUP54,
NUBP2, ARPC2, DDX6, RBM33, SIN3A, COX5A, NDUFAF3, DBF4, PAICS, RPS27, DNAJC9, TSFM, HIRA, NOP53, GNB1L, ERAL1, PNN, COQ4, PTCD1, COG2, WDR33, SMG5, HAMP, COX15, RPS7,
NDC1, CTPS1, OR1E2, NOPCHAP1, UTP25, PARS2, ADAT2, DCPS, CENPE, RUMY2, YAE1, H2BC6, KRT18, HSD17B12, UQCRQ, MRPL36, NOTCH2NLA, GTF3C3, EIF4G2, MRPL28, UAP1, YEATS2, EIF1, SLC35B1, YPEL5,
MRPL45, C19orf53, ZW10, NSMCE2, SMNDC1, DNAJC19, EXOSC1, HMGB1, MED7, PPP1R7, GET3, TSEN2, COA6, CIT, FBXO5, E4F1, LENG8, DDX39B, EXOC3, METTL17, GCN1, MCM3, SDAD1, JAZF1, TRMT61A,
TERF2, HAPSTR1, NUP160, NARS2, MRPL54, TICAM2, MRPS26, AATF, INTS14, PRPF40A, XPO5, DDX20, RBM19, NR2C2AP, SARNP, HEATR3, RPP25L, MRPS18C, UTP11, XRCC2, SNRNP40, ZBTB7A, DCTN1, MIOS, PPME1,
SDHC, EIF2S2, SRP19, PPIH, NDUFAF6, TIMMDC1, YY1, MRM2, TSPYL5, CS, NCAPG2, SMC6, NKAPD1, SEC16A, GFER, RRP7A, ORC5, SRF, CUL3, CLASRP, MSTO1, AAAS, DENR, NME6, SGF29,
MRPL55, FAM25G, YME1L1, ZNF442, DDA1, SRRM2, NAA25, UBC, ALG1L1P, VPS51, ASPM, CHMP4B, NUBPL, LAMTOR2, POTEG, EXOSC9, CEP192, PSME1, ORC3, TFB1M, EXOC4, KCTD10, MED9, PDPK1, H2BC4,
MTG1, LCMT1, MALSU1, MED29, CDC26, PDCD6IP, GOSR2, COX16, H2BC11, SLC7A5, NUP214, CDC42, DICER1, ZNHIT6, DOHH, PIK3R4, ZCCHC9, DCTN4, TYMS, RNASEH2C, CFD, TAF1B, LSM4, STRIP1, ALYREF,
MRPL13, GANAB, TKT, NDUFB2, RFC4, H3C13, EXOC1, TUBD1, RNF20, HSCB, NDUFA10, TAF4, USPL1, MTERF3, TFIP11, MRPS18A, ABHD11, UBE2H, TIMM23, MRPL19, UQCC1, CEP152, TEDC2, DRAP1, ODAD1,
CSNK1A1, LIN52, TIMM29, EMC3, MRPL51, DDX28, NUP107, ZNG1C, ISCA1, NOLC1, DNM1L, KCMF1, CCNC, NELFE, NDUFAF1, CPSF6, WRAP73, ELAC2, NDUFC2, GSTT2B, TOE1, GAK, UBE2D3, AP2S1, TUBGCP6,
NDUFB5, NPIPA1, MRPL17, KANSL2, GOLGA6A, UFC1, MTRNR2L1, TRMT6, MTFMT, TOMM70, GATB, RPL36AL, NUP153, CNOT1, LAMTOR3, RANGAP1, CEP135, CDK11A, FDX2, CNOT9, PPP1R11, ISG20L2, DDX51, RPS21, KDM2A,
POGZ, URM1, GLMN, ZNF207, MRPL24, SUPT4H1, ACLY, CEBPA, SMG7, DYNLL1, GOLGA8K, TUBA1B, COX11, 729574, USP7, HMGN2, CADM4, FXN, COX6B1, MRPL1, CXXC1, LINC03124, TCF7L2, COQ5, UBA52,
DNAJC8, OR5K2, SETDB1, CALR, KRTAP5-7, RTF1, TUBA1C, MTERF4, ZNF816-ZNF321P, RBM42, LAMTOR1, PPP4R2, ZNG1E, KRTAP4-2, AKIRIN2, NR5A2, PPP1CB, CWF19L2, AGAP5, HGS, ADSS2, NFYB, SERBP1, FRS2, H2BC13,
UBE2L3, MAPKAP1, COG1, PC, DNAJC21, FPGS, AP2M1, FASTKD5, COG3, ZNF317, ASH2L, DPH2, HSPA8, BUB1, DDX52, LTV1, IRS2, CEP85, MRPL50, RABIF, DPY30, ATIC, AURKAIP1, NCOA4, PALB2,
UBXN4, RRP9, MRPL22, H2BC3, BCLAF1, NOL7, DHX16, WDR73, IBA57, RPL41, PIK3CA, NCKAP1, MST1, BARD1, MXRA7, CARM1, SRSF6, TSLIG1, ATF4, NUP58, PPAT, ICE2, GJA3, CFDP1, SDHB,
ZNF559, PPIA, INO80, MPHOSPH6, SPDYE1, RNF168, HUS1, SCO1, OR1D2, MED24, DRG1, OR11H1, PPIAL4D, NDUFA9, LPA, MYO1H, INTS15, FNBP4, COX10, ING3, PFDN5, CFAP410, RPIA, BCAR1, MED23,
CENPL, TIPIN, INTS13, C1orf74, PGM3, ETFB, ESRRA, ZNHIT1, SKP2, NSL1, SPDYE2, RRP36, TRUB2, BUD13, H2AC12, SPATA31A6, HSPE1-MOB4, TRIM49C, EPN3, KIFC2, LMNB1, MED1, CWC25, MRPL48, THOC6,
NDUFS3, DERL2, MIB1, CFLAR, DPH1, ARPC3, TUBB8, GGTLC2, KRAS, MED19, CEP43, NPHS1, TUBA1A, MTRNR2L8, ZNF676, KNTC1, SMARCB1, TERF1, NAF1, UQCR10, NBPF3, SSBP3, RBSN, WSCD2, DHODH,
SURF6, ZBTB17, CPAP, NXT1, KRT6A, SNRNP48, CRIPTO, CCAR1, PDE4DIP, WHAMM, ZNF407, ELOA3BP, ICE1, TREML2, CAMLG, APC, PSMD8, RFK, ANAPC13, TACC3, COQ7, TSLIG3B, XRN1, CBX1, KRT10,
MRPL9, DIS3L, RFFL, USE1, CACNB3, EPC2, ZNF253, PHF12, PA2G4, CAP1, TPRKB, GTPBP8, CDK2, OR2T5, SLC16A5, IYD, YJU2B, SET, CNN2, SAFB, METTL1, STRAP, TRMT10C, MATR3, UNC45A,
TAF1A, ERCC3, ZNF335, ZRANB2, MTO1, PSMD9, SRPRA, SAMM50, MIMS1, NFU1, TSC22D2, OXA1L, CDK4, DOLPP1, SP9, NDUFV1, PRPF18, NDUFA5, MRPL40, RRAGA, ANLN, KANSL1, SNAPC4, MRPS17, CLEC14A,
MARK2, LTB4R2, UGP2, VPS35, EED, GTPBP3, ACHE, FDPS, RAC1, CBLL1, DDRGK1, AGAP6, OR7A10, MRM3, STT3A, RNASEH2A, DPPA5, GART, PPP1R15B, PPAN-P2RY11, PRAMEF17, ZNF506, ASF1B, MED20, GMNN,
TMX2, GTF2H2, STON1-GTF2A1L, OR2T4, EXOC8, NDE1, UQCC2, GTF3C2, RPL17-C18orf32, FDX1, FAM219A, HAUS8, BRAT1, OR8A1, DET1, LGALS9B, SEC62, UPF3A, TM7SF2, BDP1, WDR36, BTBD9, PRRC2A, EIF5AL1, CLSPN,
ANO1, MRE11, NAA35, BCL9, KXD1, FBLIM1, TAF13, USP39, MRPL30, ACTR3, NUFIP1, GPAT2, WDR59, PLEKHN1, EEF2KMT, UBE2C, GGNBP2, TLN1, TBC1D28, OR8D1, MAPK14, EP300, ANAPC10, MYADM, POLR1G,
MDC1, GOLGA8N, ERVW-1, SSB, SLC25A10, ZNF254, TMED9, GFPT1, DDX19B, H2AC20, TDP2, KHSRP, ARRB1, GEMIN7, TIMM22, RC3H1, TFG, BRD8, NDUFV2, BCAS2, ENSA, SLBP, COG4, MRPL37, PPY,
OR7G2, SLC4A5, ATPAF2, BET1, SLC25A48, HLA-C, EMC7, DMAC1, PCMT1, PCNT, AMER2, SLC7A8, NBPF15, PARN, SP1, ABCB10, MRGBP, RPL29, MED21, TEPSIN, CTU1, GTPBP10, CABP4, ZKSCAN5, DDX5,
LTBP3, NPEPPS, OLFML3, GID4, LRRC37A3, PCYT1A, CENPV, CPNE7, FOXD4L6, C19orf25, MED10, DIDO1, SLC25A19, TRIR, ZWINT, ELOF1, LIG3, STIMATE-MUSTN1, KLC2, PGPEP1, FERMT2, MRPS15, KRT79, DHX29, MTRFR,
EMC1, TIMCC, GATC, ARL4D, CPOX, NEUROG3, GABPB1, B3GNT3, COA3, MINDY2, SYT1, AREL1, NBEAL1, KRTCAP2, CCDC137, DNMT1, SOD2, FPGT-TNNI3K, ARHGEF7, FGF10, UMPS, H2AZ1, SCD, EIF3L, KRTAP9-4,
ZFP90, PDCD6, EAF1, NFRKB, MEX3A, UBR5, EIF5B, HOXA13, MANF, FRG2, H2AC7, NDUFAF4, CHTF8, HSP90AB1, SGPP1, SLIRP, MED27, COX19, ACTR1B, STARD7, SCAP, DNAJA1, OXSM, GPR137C, CHCHD3,
BRK1, KIF15, HCRTR1, RBM4, RANBP3, KRT8, CCP110, PSD4, OR4K1, CTNNB1, OR6C6, CCDC74B, HNRNPCL1, ATP5MG, GADD45GIP1, SLC39A5, ATP2B1, MTIF2, NAV1, SLC22A17, FGFR4, COXFA4, PRR22, IFNLR1, WBP1L,
LCN10, TOR2A, NPIPA5, MYEOV, DSCR4, CTAGE9, DDX1, CCDC78, SAP130, HOXC10, PITRM1, EFR3A, WDR83OS, PRR7, ACAD9, ANKRD17, MT2A, SLC39A10, FLII, TADA3, CD1D, SINHCAF, SOX10, TXN2, UQCC3,
PPM1E, ARGFX, PNO1, HNF1A, DCLRE1B, TUFM, NGDN, CEBPB, NIPA2, HOXD13, RNF40, WTAP, NDUFAF5, BAP1, ZNF687, CENPS, CCDC124, CHLSN, POT1, NDUFAB1, H1-8, MSRB1, H3-3A, HNRNPR, TBP,
ELOC, MTHFD1, MBD3L2, ACOT12, CHMP1A, SEPSECS, BCL9L, TUSC3, ZFP69B, RHEB, HS6ST1, EDAR, ARID3A, TBC1D3B, RAB11A, TCOF1, GOLGA6L1, KRTDAP, PXN, BTF3, SOX9, HMGA1, RBIS, USP10, PSG8,
TVP23C, INTS2, GTF2F1, RFC1, FLT3, TEN1, FASN, OR4E2, MYB, NAPG, RGP1, CENPO, PIP5K1A, ARGLU1, UTP6, MOG, IGF2, UFSP2, PRKRA

Screen: Cell-essential genes in JHH-7
To identify gene hits at an FDR < 0.05, ORCS estimated FDRs for the CERES Avana dataset using customized gold-standard positive and negative sets of genes. The custom positive set included genes essential in at least 90% of cell lines in both the CERES Avana dataset (PMID:29083409) and the 10 lines included in Bertomeu et al. (PMID:29038160). The custom negative set included genes essential in zero cell lines from one of the two datasets and in <=10% of the other dataset.
Cells: JHH-7 (Hepatoma Cell Line)
Setup: Timecourse, 21 Days
Phenotype: cell proliferation
